Organism: Homo sapiens
Source: Enrichr library LINCS L1000 Chem Pert
Set type: genes differentially expressed after treatment with a drug or compound
Resource: https://clue.io/

Up-regulated or higher (41):
- ETHE1 (ETHE1 persulfide dioxygenase)
- DYRK1B (dual specificity tyrosine phosphorylation regulated kinase 1B)
- PDE4DIP (phosphodiesterase 4D interacting protein)
- NSUN6 (NOP2/Sun RNA methyltransferase 6)
- ERG (ETS transcription factor ERG)
- PROS1 (protein S)
- PNMA2 (PNMA family member 2)
- BLCAP (BLCAP apoptosis inducing factor)
- CGRRF1 (cell growth regulator with ring finger domain 1)
- DPYSL4 (dihydropyrimidinase like 4)
- EPOR (erythropoietin receptor)
- BHLHE40 (basic helix-loop-helix family member e40)
- APBA1 (amyloid beta precursor protein binding family A member 1)
- CTBP2 (C-terminal binding protein 2)
- BAX (BCL2 associated X, apoptosis regulator)
- PTPN22 (protein tyrosine phosphatase non-receptor type 22)
- APOC4 (apolipoprotein C4)
- HEXA (hexosaminidase subunit alpha)
- ADH5 (alcohol dehydrogenase 5 (class III), chi polypeptide)
- TRAPPC6A (trafficking protein particle complex subunit 6A)
- DLG1 (discs large MAGUK scaffold protein 1)
- KDM6A (lysine demethylase 6A)
- CORO1A (coronin 1A)
- DNMT3L (DNA methyltransferase 3 like)
- MNAT1 (MNAT1 component of CDK activating kinase)
- CYP2A7 (cytochrome P450 family 2 subfamily A member 7)
- NOSIP (nitric oxide synthase interacting protein)
- SHTN1 (shootin 1)
- DMWD (DM1 locus, WD repeat containing)
- LRRC14 (leucine rich repeat containing 14)
- PSMB5 (proteasome 20S subunit beta 5)
- EDEM3 (ER degradation enhancing alpha-mannosidase like protein 3)
- ATF7IP (activating transcription factor 7 interacting protein)
- CD84 (CD84 molecule)
- ABCA6 (ATP binding cassette subfamily A member 6)
- GPR161 (G protein-coupled receptor 161)
- SPAG7 (sperm associated antigen 7)
- NUP210 (nucleoporin 210)
- AKR1C2 (aldo-keto reductase family 1 member C2)
- COL4A3 (collagen type IV alpha 3 chain)
- G6PC2 (glucose-6-phosphatase catalytic subunit 2)

Down-regulated or lower (56):
- ABCA1 (ATP binding cassette subfamily A member 1)
- ACTL6B (actin like 6B)
- ADGRE3 (adhesion G protein-coupled receptor E3)
- ADM (adrenomedullin)
- AKT1 (AKT serine/threonine kinase 1)
- AMH (anti-Mullerian hormone)
- APEH (acylaminoacyl-peptide hydrolase)
- ARL1 (ARF like GTPase 1)
- ARL3 (ARF like GTPase 3)
- ARMC8 (armadillo repeat containing 8)
- ARSD (arylsulfatase D)
- AURKA (aurora kinase A)
- BAD (BCL2 associated agonist of cell death)
- CAPNS1 (calpain small subunit 1)
- CAPRIN1 (cell cycle associated protein 1)
- CCNC (cyclin C)
- CD320 (CD320 molecule)
- CD86 (CD86 molecule)
- CDC16 (cell division cycle 16)
- CIAO3 (cytosolic iron-sulfur assembly component 3)
- CLK4 (CDC like kinase 4)
- COL4A6 (collagen type IV alpha 6 chain)
- DCAKD (dephospho-CoA kinase domain containing)
- DDB2 (damage specific DNA binding protein 2)
- DUSP3 (dual specificity phosphatase 3)
- DYSF (dysferlin)
- ESR1 (estrogen receptor 1)
- FGA (fibrinogen alpha chain)
- FUT2 (fucosyltransferase 2 (H blood group))
- GABRG2 (gamma-aminobutyric acid type A receptor subunit gamma2)
- GFPT1 (glutamine--fructose-6-phosphate transaminase 1)
- GK (glycerol kinase)
- GNRHR (gonadotropin releasing hormone receptor)
- GPD2 (glycerol-3-phosphate dehydrogenase 2)
- GRK3 (G protein-coupled receptor kinase 3)
- GTPBP4 (GTP binding protein 4)
- GUCY1A2 (guanylate cyclase 1 soluble subunit alpha 2)
- GZMH (granzyme H)
- HADHB (hydroxyacyl-CoA dehydrogenase trifunctional multienzyme complex subunit beta)
- HNRNPC (heterogeneous nuclear ribonucleoprotein C)
- IL16 (interleukin 16)
- IRF5 (interferon regulatory factor 5)
- LAGE3 (L antigen family member 3)
- MAPRE3 (microtubule associated protein RP/EB family member 3)
- MYL9 (myosin light chain 9)
- PAFAH1B3 (platelet activating factor acetylhydrolase 1b catalytic subunit 3)
- PAK4 (p21 (RAC1) activated kinase 4)
- PIP4K2B (phosphatidylinositol-5-phosphate 4-kinase type 2 beta)
- PLEKHH3 (pleckstrin homology, MyTH4 and FERM domain containing H3)
- PSME2 (proteasome activator subunit 2)
- PSMG1 (proteasome assembly chaperone 1)
- SMNDC1 (survival motor neuron domain containing 1)
- STAT5B (signal transducer and activator of transcription 5B)
- TGFBR2 (transforming growth factor beta receptor 2)
- WASF3 (WASP family member 3)
- ZC2HC1C (zinc finger C2HC-type containing 1C)

Set: CPC011 VCAP 24H-ftorafur-10.0
